Hif1a KO mouse GSE35111 sample 1406
Mus musculus, Enrichr library Gene Perturbations from GEO

Study: GSE35111
Set type: genes differentially expressed after knockdown, knockout, mutation or overexpression of the named gene
Resource: http://www.ncbi.nlm.nih.gov/geo/

Up-regulated or higher (186):
Atp1b2, Sphk1, Prps1, Fech, Abcb4, Rab4a, Reep6, Tspan33, Hbb-b1, Snord53, Kel, Aqp1, Alad, Cox6b2, Npm3-ps1, Ahsp, Samd14, Krtap5-3, Snora24, Tlcd4, Per1, Ca1, Snora23, Cldn13, Snord3b4,
Or8b52, C2cd4b, Acss1, Gp5, Snora74a, Snord118, AI427809, Crnde, Blvrb, Mylk3, Snord57, Nefh, A430072C10Rik, Mfsd2b, Dcaf12l1, Hpn, Mrpl52, Eif2b3, Krtap10-10, Prxl2a, Camsap2, Rad9b, Cd59a, Mir224, Paqr9,
Or4p7, Or5d44, Dync2i2, Snord49b, Phlda2, Tmem109, Aldh1a1, Septin8, Igk-V28, Ctse, Cpox, Pla2g4c, Eogt, Asns, Mettl1, Tex24, Zfpm1, Nxpe2, Epdr1, Mmp2, Zfand2a, Snora52, Mir149, Slamf1, Crip2,
Tfrc, Rhag, Snord49a, Or5k16, Cxcl10, Slc38a5, Trmt61a, Abcg4, Arhgdig, Fgfbp3, Grin2a, Epor, Cpt1c, Cyb5r3, Bex4, Gpr50, Nxpe4, Pklr, Pdia2, Sppl2b, Nsun3, Or7g29, Ifnb1, Lrrc15, Clybl,
Xist, Aldh1a7, Urb2, Pgcka1, Ank1, Slc25a21, Slc14a1, Ntmt1, Pnet-ps, Atp7b, Wdfy1, Cda, Mir369, Bcl11a, Igk-V1, Muc13, Add2, Hebp1, Vps33b, Slc43a1, Igkv4-55, Mup6, Rmrp, Cyth3, Sptb,
Nfia, Or10x1, Dcbld2, Tbc1d24, Cited4, Ifrd2, Clcn2, Rhd, Gclc, Or6c8, Mmp14, Ces2g, Dhrs11, Cecr2, Gfi1b, Adat2, Igfbpl1, Spta1, Lix1, Or2ak6, Snora61, Vmn2r24, Hsd17b6, Snora73a, 1700029M20Rik,
Creg1, Ggact, Mt2, Tspo2, Pf4, Them6, Pramel27, Sva, Atp5mc1, Trnp1, Fam234b, Mt1, Adcy6, Snord35a, Or5b124, Or4a79, Fbxw5, Snord16a, Igkv4-80, Wdr74, 2410024N13Rik, Ermap, Hyal5, Rdh9, Clca1,
Vmn2r69, Klb, Acot2, Snora7a, BC023105, 2510002D24Rik, Gm10512, Plek2, Ca2, Tomm5, Ist1

Down-regulated or lower (414):
1700025G04Rik, Grp, 9030619P08Rik, Abhd18, Adamts6, Adgrg7, AI504432, AI607873, Ak4, Akr1c12, Akr1c13, Aldoc, Ankrd22, Anpep, Antxr2, Ap5m1, Aph1b, Appl2, Ar, Arhgap5, Arhgef12, Arhgef6, Atp7a, B3gnt3, B3gnt5,
Basp1, BC018473, Bcl2a1c, Bhlhe40, Bltp1, Bmpr1a, Bmx, Bnip3, Bst1, Btla, Ca5b, Ca9, Calcrl, Camk2d, Capn2, Carmil1, Casp12, Ccl4, Ccng2, Ccnyl1, Ccr1, Ccr2, Cd180, Cd244a, Cd74,
Cd96, Cdc14a, Cdh17, Cdkn1b, Chad, Chm, Chmp1b, Churc1, Ciita, Ckb, Clec2d, Clec2i, Clec4a3, Clec4e, Clec9a, Clnk, Cma1, Cma2, Cmpk1, Cped1, Cpne3, Creb3l1, Crisp1, Ctla2a, Cxcl16,
Cyp2j6, Cyp4a12a, Cysltr1, Cysltr2, Dach1, Ddah1, Ddc, Ddx3y, Dleu2, Dmtf1, Dnase1l3, Dnase2b, Dntt, Dpp4, Dubr, Dusp4, Dusp5, Ebf1, Ebi3, Echdc1, Ect2l, Efcab11, Egln3, Egr2, Eif2s3y,
Elovl3, Elovl7, Emcn, Emp1, Entpd1, Entpd4, Erg, Ero1a, Errfi1, Erv3, F830045P16Rik, Fam169b, Fam20a, Fermt2, Fgf2, Fgl2, Flt3, Fmnl2, Frmd4b, Fut7, Gch1, Gcsam, Gimap1, Gimap4, Gimap5,
Gimap6, Gja5, Gldc, Gm2a, Gm3579, Gm3696, Gm5592, Gnaq, Gpcpd1, Gpr137b, Gpr141, Gpr141b, Gpr171, Gpr174, Gpr34, Gria2, Grk5, Gsdmcl-ps, Gvin-ps6, Gzmb, H19, H2-Aa, H2-Ab1, H2-DMb2, H2-Eb1,
H2-Ob, H2ac8, H3c15, Hilpda, Hmgb1-rs17, Hmgn3, Hmox1, Hormad2, Hpse, Hs6st2, Ica1, Id2, Ifi203, Ifi205, Ifi209, Ifi211, Ifi213, Ifi44, Ift57, Igfbp5, Igh-VJ558, Igkj1, Igkv1-135, Igkv10-96, Igll1,
Il10ra, Il13ra1, Il18, Il18r1, Il3, Il6st, Il7r, Inhba, Inpp4b, Iqcg, Irf1, Irf5, Irf8, Itgae, Itgax, Itpkb, Itpripl2, Jchain, Kbtbd7, Kcne3, Kdm5d, Khdc1a, Khdc1c, Kif3a, Kir3dl2,
Klrb1f, Klri1, Klrk1, Kmo, Krcc1, Krtap16-1, Lef1, Lilrb4a, Lipo1, LOC637260, Lpxn, Lrmda, Lrrc1, Lsp1, Lxn, Ly86, Lypd8l, Maged1, Magohb, Maob, Map2k1, Map4k4, Marcks, Mboat2, Mcpt1,
Mcpt2, Mcpt4, Mctp2, Met, Milr1, Mir142, Mir19a, Mir568, Mitf, Mmrn1, Mns1, Mospd2, Mpeg1, Mrgprb2, Ms4a4c, Ms4a6b, Muc20, Mycn, Myct1, Myo9a, Naip5, Narf, Ncam2, Neb, Neto2,
Nfkbie, Nmb, Nostrin, Nr4a1, Tec, Nrip3, Olah, Or2f2, Or5ak23, Or6c3b, Or6c6c, Otulinl, P2ry10, P2ry10b, P2ry6, P4ha1, Pcbd1, Pdcd1lg2, Pde3b, Pdk3, Pecam1, Perp, Pfkl, Pgap1, Pgm2,
Phactr2, Phf11a, Phlda1, Pik3c2a, Pim2, Pirb, Plau, Plbd1, Pld4, Plekho1, Plod2, Plscr2, Plxdc2, Ccn3, Pnpla8, Prelid2, Prkce, Ptgs2, Ptprc, Ptprg, Rab27b, Rab31, Rab7b, Rapgef5, Rasgef1b,
Rasgrp1, Rasgrp3, Retnla, Rgs1, Rlf, Rnf122, Rnf13, Zfp36, Rras2, Rtl8c, S1pr3, Samd9l, Samtor, Satb1, Cd36, Scin, Scn7a, Scrg1, Sdc3, Sema7a, Septin3, Serpina3f, Serpinb10, Serpine1, Sh3bgrl2,
Shtn1, Slamf6, Slamf7, Slc16a3, Slc24a5, Slc25a24, Slc26a3, Slc27a1, Slc2a1, Slc2a3, Slc30a9, Slc41a2, Slc60a2-ps2, Slc6a4, Lat2, Slc9a6, Slc9a7, Slc9a9, Slfn1, Smurf1, Snapc1, Snord58b, Socs2, Sox4, Sp140,
St6gal1, Stap2, Stat4, Stk39, Stxbp6, Sucnr1, Sumo1, Tanc2, Taok1, Tasl, Tasl2, Tbc1d4, Tcp11l2, Thap2, Tlr11, Tlr13, Tlr3, Tlr7, Tmem243, Tmtc2, Tnfrsf23, Tnfrsf9, Tnfsf14, Tnfsf9, Tox,
Tpd52, Tph1, Tpsab1, Tpsb2, Tpsg1, Trf, Trgv1, Txndc16, Ube2h, Ube2w, Ubl5b, Utrn, Uty, V165-D-J-C mu, Vill, Vmn2r81, Vpreb3, Vwa5a, Wdfy4, Wdr44, Wfdc17, Xcr1, Xlr, Xlr3b, Xlr4c,
Zbtb20, Zdhhc2, Zfand3, Zfp455, Zfp456, Zfp758, Zfp781b, Zfp931, Zfp935, Zfp946, Zfp949, Zfp951, Zfyve16, Zswim6
